Organism: Homo sapiens
Source: Enrichr library MCF7 Perturbations from GEO
Set type: genes differentially expressed in MCF7 cells after a perturbation
Resource: http://www.ncbi.nlm.nih.gov/geo/

Up-regulated or higher (316):
ALDOC, IDI1, H2AC25, BHLHE40, OCEL1, LINC00515, RWDD2A, CSPG5, CHKB-DT, EPOP, WDR54, CA8, FAM162A, TSPY3, SANBR, FAM53C, HSD11B1L, MIR524, HOXD10, LZTFL1, PIGV, MFSD2A, P4HA2, NPAP1, STBD1,
CCNG2, PDIA6, RPL13A, TMEM198B, FAM41AY2, SAMD1, PGK1, H2AJ, VPS52, ZNF248, NAP1L4, MIR539, RSRC2, NREP, UPK1A, METTL22, CEBPD, PGAM4, BHLHE41, HES4, TCFL5, GBA1, TPI1P2, TMEM47, RAX,
VWCE, OR5J2, MIR9-2HG, FOXD1, C8orf44, PTPN18, ARFGAP2, RPRML, SPACA6, FOS, CIART, MMP11, CNDP1, MIR182, ANKRD37, XPC, ASF1B, VGLL4, POFUT4, MST1, YPEL5, EOLA1, FAM114A2, EGLN1, MT1X,
HOXC10, SPATA31A3, ENO2, PKM, OAZ2, CHAC1, SDHA, PCNX3, MIR7-3, INSIG2, DHX32, ZBTB21, THBS4, APBB3, SLC27A3, LINC00543, CXCR4, INTS6-AS1, BUB1, FLJ41455, ZBED8, TMEM143, LYPD8, DDIT3, STC1,
VPS37D, PFKP, KCNA2, DPYSL2, NLRP6, HOXA11-AS, SLAMF1, RBMY3AP, DYNC2I2, GAPDH, BNIP3L, KCTD15, SIX1, SESN2, RNF113A, OR6C75, DENND10, DPY19L2P1, AFP, HOXA13, TMEM45A, M1AP, TXNIP, IER3, P4HA1,
A2ML1, SLC2A1, NRN1, ELOVL2, KRT19, LAMB2, NUDT18, OR10G9, RNF122, ZNF579, SPAG4, PIH1D1, SESN1, RBMY1A1, SYDE1, USP28, MTFP1, ODAD3, CLK1, PNMA2, PKIA, NOL3, MAPRE3, PAQR4, DIPK2A,
KHDC1L, APLN, SPDYC, STC2, ADM, ADAMTS1, SFTA1P, CD2, SRA1, CNPY1, COL7A1, CLIC3, MT1A, OR6N1, SLC25A36, VEGFA, SNORD103C, TMEM106B, OR6C1, MIR19B2, SPRY1, ZNF395, PLOD2, RBPJ, TGM4,
ZNF79, TNIP1, SLC2A3, PGM2, HK2, ATP5MK, LOC648987, LRRC4C, MBOAT7, NUDT16L2P, TFF1, GADD45B, BOLA1, PEAK1, NARF, VAMP2, ARL10, PPFIA4, NLRX1, TMEM196, CEACAM3, PGAM1, RAB20, S100P, OXLD1,
OLIG1, LRFN1, AK4, HMGCL, MIR646, HILPDA, SERPINA5, RIMKLA, TNFRSF10D, PFKL, ANKZF1, SMCO3, SPP2, SPATS1, TCTN1, MIR545, GPX7, LEKR1, APOBEC4, H4C15, ADAMTS16-DT, ELF3, PTPRN2, OBSCN, NPDC1,
GOLGA8A, BNIP3, PAM, CDC25C, NAMPT, FAM43B, GBF1, PGM1, SLC1A4, RCOR2, DLL1, TSPAN10, PFKFB4, EFNA4, LZTS2, TINF2, DUSP5, DDIT4, NDRG1, MESD, GBE1, INSIG1, HOXB8, MIR503HG, FAM227A,
TMEM74B, TRIB2, PIK3IP1, KHNYN, GRM2, ZDBF2, ZFX, FSD1L, FGF11, PFKFB3, FAM174B, DOC2GP, PRSS48, LDHA, LOX, NFIL3, ALDOA, MIR30A, CITED2, SNORA14A, OR9G4, LRP11, TM7SF2, IGFBP3, CHST15,
ARK2C, TLCD1, HOXD9, KIFC2, TRAFD1, DLST, AMHR2, DPYSL4, METTL25B, RAI14, MAP3K8, PLCXD1, RND3, CUL4B, DDTL, TMEM158, ZNF627, E2F7, MSL3B, ORAI3, INA, THBS3, KDM3A, DTNA, NOG,
TLCD3A, ABCA3, DUSP8, KAZALD1, RLF, TET1, NIM1K, MNMIP1, DTL, MAT2A, TMEM182, EGLN3, PPP1R37, DOK1, OVCH1, PDK1

Down-regulated or lower (283):
FAM50B, EEPD1, ADAP2, MON1A, NEK4, CH25H, SOX2, RNU4-1, RNU1-3, SLC71A3P, RNF145, DHX33, C2CD4A, SNORA26, TDRD1, POLR1E, SIRPB2, STRBP, MLPH, DGAT2, MCC, STK3, SNORA23, ATP1B2, POLR3D,
RNU1-28P, STIMATE, TXNRD1, MPPED2, AMY1C, RNU1-1, MBD3L4, ARMC7, TTPAL, HASPIN, TOMM70, SNORA73B, USP49, MIR627, PFN3, INPP4B, CYP1B1, ZNF738, FTO, ADAT1, KLF15, RAB29, TAMALIN, BMPR2, BRMS1,
LRRFIP1, PLEKHB2, RRS1, HSPA2, SNORA27, ZNF696, SCARNA18, PP14571, ITPK1-AS1, MIR623, ZNF14, LSM6, METTL6, ZBTB26, AUTS2, MPV17L2, IGFALS, SNORA73A, DNAJB11, DFFB, DDN, SCARNA16, DENND5B, RPPH1, FAM221A,
UGT3A1, MIR302D, MTARC1, TENT5B, FDXACB1, SLC24A3, MAP2K2, SHISA2, SCARNA13, MRPL52, TIMM13, KCNH4, ZCCHC12, DPH2, DIS3L, POLR1G, SCARNA14, LAX1, CYP1A1, MIR1289-1, NR2F1, EPSTI1, EID3, LOC494141, MRPS28,
RNU5A-1, COA7, RNVU1-7, VTRNA1-1, SUGT1, RPLP0P2, SNORA79, RBBP5, ZBTB9, GATAD1, PIK3CB, HSD17B7, PCED1B-AS1, WDR82, RNU4-2, TERC, RAPGEF4, SCARNA20, PLIN3, ARMC6, NUFIP1, AHCYL2, SCARNA8, RPL7L1, BEGAIN,
FAAH2, DIMT1, LGI4, PALM3, ARHGEF28, TMEM41A, DTWD2, ISG20L2, HLA-E, CNN2, MTA2, CTU2, ANKRD29, MCOLN2, PLCB2, HOXD13, NR1D2, OSBPL11, AIRIM, ABHD18, MIGA1, KRT6A, PAK1IP1, NXPE3, SUPT7L,
SLC1A3, TMEM126A, LOC102724479, C12orf43, NFS1, ADGRG4, LOC100128288, DOP1B, CCR4, DNAAF10, RNVU1-18, LOC101929625, WRAP53, MBOAT2, SNORA74B, B4GALT5, RRP9, GRWD1, GTF2H2, PGM5-AS1, COMMD2, LMOD3, GEMIN6, SLC25A31, CCDC125,
UBIAD1, TUBGCP4, TXNL4A, RNY5, SNORA40, RSL1D1, GPATCH4, TMEM192, ACTRT3, CBX1, RAD23B, KRTAP26-1, CNTNAP2, TUBD1, POLR2L, MMACHC, FAM231B, ZHX3, RCL1, SNORA80A, HTATSF1P2, GAS1, TMEM106A, GJC1, PIK3AP1,
CTRL, SNORA12, GCA, SCARNA9, USP14, SNORD17, IL12A, RNU11, ZNF860, MED29, RPP40, FAM217B, SNORA15, HSPA5, SLC25A19, SNORD3D, UBXN2A, LRATD2, GAR1, FAM3C, NTMT2, CENPW, RNU4ATAC, PNO1, SPTA1,
PIP4K2C, ACTR5, SCARNA22, SNORD3A, CXCL13, NOPCHAP1, RCSD1, BCL6B, SNORD42A, KPNA5, G3BP1, USB1, CSF2RB, RAMP2-AS1, PIGX, POP1, RHOBTB3, SNORA57, SNORA80E, NDUFAF1, NOC3L, NAA40, MRPS16, BUD23, ID3,
MIR126, TMEM108, NOP16, SCARNA4, MRPL15, SNORA46, MIR489, POLR1B, SNORA64, MBTD1, NME6, NDUFAF4, MYBBP1A, TMEM100, RSAD1, MEG8, ALKBH8, SCARNA23, TMEM95, ACSM6, EXOC8, HSPA1A, MLF1, SCARNA27, SLC27A4,
KCTD20, SLC36A2, PCYOX1, LSM10, LINC00910, RNY1, SCARNA11, ZNF121

Set: hypoxia GSE27813 mcf7:313
Study: GSE27813
